Organism: Homo sapiens
Source: Enrichr library Gene Perturbations from GEO
Set type: genes differentially expressed after knockdown, knockout, mutation or overexpression of the named gene
Resource: http://www.ncbi.nlm.nih.gov/geo/

Up-regulated or higher (283):
ACTR2, ACTR3, AIF1, ALOX5AP, ANXA1, ANXA2, ANXA5, ANXA6, AP1S2, AP2S1, ARHGDIB, ARL6IP1, ARPC3, ARPC5, ATP5MC2, ATP5PD, ATP6AP2, ATP6V0D1, ATP6V1B2, ATP6V1E1, ATRAID, B2M, BASP1, BCL2A1, BLVRB,
BNIP3L, CALM2, CAP1, CAPG, CAPN2, CCL2, CCNI, CCR1, CD14, CD48, CD53, CD63, CEBPB, CES1, CFL1, CHI3L1, CHMP2A, CLIC1, CMPK1, CMTM6, COPB1, CORO1A, COX7A2L, CREG1, CRLF3,
CRYBG1, CSTA, CSTB, CTSA, CTSB, CTSC, CTSZ, DBI, DEFA3, DOCK2, DPYSL2, DYNLRB1, DYNLT1, ECH1, EEF1A1, EEF1B2, EEF1DP1, EEF1G, EEF2, EIF3D, EIF3E, EIF3H, EIF3L, EIF4A2, EPB41L3,
EVI2A, EVI2B, FCER1G, FGR, FTH1, FTH1P5, FTL, FUCA1, GABARAP, GDI2, GGCT, GLO1, GLRX, GMFG, GPX1, GRN, GSTO1, GUSB, H2BC12, HCK, HCLS1, HEXB, HLA-A, HLA-B, HLA-C,
HLA-E, HMGN1, HMOX1, HNRNPA3, HP, HPR, HSD17B10, HSD17B11, ICAM3, ID2, IDH1, IFI30, IFNGR1, IL10RB, IMPDH2, ITGB2, ITM2B, LAPTM4A, LAPTM5, LASP1, LCP1, LGALS1, LGALS3, LIMS1, LIPA,
LOC643505, LOC645094, LOC653888, LOC728672, LPXN, LTA4H, LYN, LYZ, M6PR, MAN2B1, METTL9, MFSD1, MGST3, MNDA, MSRB1, MT1E, MT1X, MT2A, MTCH1, MYD88, MYL12B, MYL6, NAP1L1, NCF2, NCF4,
NDUFA3, NDUFB1, NDUFB5, NDUFS2, NFKBIA, NOP53, NPC2, NQO1, OSTF1, OXA1L, PABPC1, PABPC3, PCNA, PFDN5, PNRC2, PPT1, PRCP, PRR13, PSAP, PSMB8, PTPRC, PTTG1, PTTG1IP, PYCARD, PYGL,
QARS, RAB1A, RAB31, RAB32, RAC1, RACK1, RAP1A, RASSF2, RBM47, RGS19, RHOA, RNASE2, RNF130, RNH1, RPL10, RPL10A, RPL12, RPL13A, RPL13AP6, RPL15, RPL18, RPL24, RPL27, RPL29P5, RPL3,
RPL30, RPL34P27, RPL36, RPL36A, RPL39, RPL3P7, RPL4, RPL5, RPL6, RPL7, RPL7A, RPL7P52, RPL8, RPL9, RPLP0P6, RPLP1, RPS13, RPS20, RPS23, RPS25, RPS27, RPS3A, RPS4X, RPS4XP7, RPS6,
RPS7, RPS8, RPS9, RPSA2, RRAGD, RTN3, RTN4, S100A10, S100A11, S100A11P1, S100A4, S100A6, S100A8, S100A9, S100P, SAMSN1, SASH3, SDCBP, SEC11A, SERF2, SERPINB1, SERPINB2, SH3BGRL, SH3BGRL3, SLC25A3,
SLC25A6, SLPI, SMC1B, SNHG32, SNX3, SORL1, SQOR, SRP9, TCIRG1, TIMP1, TKT, TMA7, TMBIM6, TMEM123, TMEM230, TMEM258, TMEM59, TMSB4X, TPT1, TRMT5, TSPO, TUBA1A, TUBA4A, TXNIP, TYROBP,
UBC, UBE4A, UFC1, UGDH, VAMP7, VAPA, VIM, YWHAZ

Down-regulated or lower (317):
ACTG1, ADSL, AGPAT5, ALG5, ANKRD27, APEX1, ARL8B, ARPC2, ATP1B3, ATP5MC3, ATP5PB, ATP5PF, ATP6V0B, AUP1, B4GALT5, BCLAF1, BID, BOLA2, C19orf53, C1QBP, CANX, CCNC, CCT2, CCT3, CCT4,
CDK4, CEBPA, CFAP298, CHCHD2, CHCHD3, CHORDC1, CKS2, CLNS1A, CNOT7, COCH, COIL, COQ8A, COX6C, COX7B, CST7, CTSG, CYCS, DAZAP2, DCTPP1, DDX21, DDX39A, DHX15, DKC1, DLD, DLEU1,
DNAJA1, DNAJC12, DUT, DYNLL1, EBNA1BP2, ECHS1, EEF1E1, EIF1AXP1, EIF3B, EIF3CL, EIF3I, ENOPH1, ERGIC2, ERH, ESF1, FABP5P2, FAU, FBL, GAL, GAR1, GARS1, GCSH, GINS1, GLRX5, GNB1,
GNG5, GNL3, GOLGA8EP, GRPEL1, GSPT1, GTF3A, H2AZ1, H3-3A, H4C3, HAT1, HDGF, HEBP2, HINT1, HMGB1, HMGN3, HNRNPA2B1, HPRT1, HSP90AA1, HSP90B1, HSPA8, HSPA9, HSPD1, HSPE1, HSPH1, IARS1,
IDI1, IFRD2, ILF2, IMPA1, INTS13, IRAK1, JTB, KARS1, KIAA0930, KPNA2, KTN1, LAPTM4B, LBR, LDHA, LDHB, LOC100129361, LOC643287, LOC653972, LOC728900, LOC730107, LPL, LRRC47, LSM6, LSM7, LYPLA1,
MAPK6, MATR3, MCM2, MCM3, MCM6, MIF, MLEC, MMADHC, MPO, MRPL18, MRPL19, MRPL20, MRPL3, MRPL35, MRTO4, MS4A3, MSN, MTDH, MXI1, MYB, MYC, MYCBP2, NAA15, NAE1, NCOA4,
NDUFA13, NDUFAB1, NDUFAF4, NDUFC2, NDUFS5, NHP2, NIP7, NIT2, NME1, NME1-NME2, NOL11, NOP16, NOP56, NPM1, NUCB2, NUCLEOLIN, NUP153, NUTF2, OAT, ODC1, P4HB, PDIA6, PEBP1, PFDN2, PHB2,
PITPNB, PLAC8, POLR2F, POLR2I, PPA1, PPIA, PPIB, PRDX1, PRDX6, PRG2, PRICKLE4, PRMT1, PRMT5, PRPF40A, PRTN3, PSMA1, PSMA2, PSMA3, PSMA5, PSMA6, PSMA7, PSMB3, PSMB7, PSMD14, PSMG1,
PTDSS1, PTMA, PTMAP8, PUS7, QDPR, RAD23B, RAN, REXO2, RNF138, RPA2, RPL18A, RPL36AL, RPN1, RPS10, RPS15, RPS16, RPS17, RPS26P25, RPS27A, RPS27L, RRS1, RSL24D1, RUVBL2, SEH1L, SELENOT,
SEPTIN2, SERBP1, SERPINB10, SET, SF3B5, SHLD2, SIVA1, SKP1, SLBP, SLC16A1, SLC25A36, SLC39A14, SLC43A3, SLC49A3, SLIRP, SMG1P5, SNRPD1, SNRPD2, SNRPD3, SNRPE, SNRPF, SNRPG, SNU13, SOD1, SRGN,
SRM, SRP72, SRSF1, SRSF2, SRSF3, SRSF9, SSB, SSBP1, SSR4, STK26, STRAP, SYK, SYNCRIP, TAF9, TARP, TCP1, TDP2, TENT5A, TFB2M, TFDP1, TFRC, TIMM10, TIMM13, TIMM8B, TMEM126B,
TMEM147, TMX1, TMX2, TNPO1, TOMM20, TOP1, TOP2B, TRA2B, TRIP13, TUBA1B, TUBA1C, TUBB, TXN, TXNDC5, TXNL4A, TXNRD1, TYMS, U2AF1, UAP1, UBA2, UBB, UBE2E1, UBE2S, UBE2V2, UBL5,
UNG, UQCR10, UQCRFS1, UQCRH, USP14, VAMP8, VRK1, WDR12, XAGE3, XPOT, YARS1, YBX1, YBX3, YWHAB, ZC3H15, ZMPSTE24, ZNF706

Gene set: SYK knockdown human GSE54065 sample 1961
Study: GSE54065
